Gene list: GSE151612 4 V 7 PRACINOSTAT HUMAN
Species: Homo sapiens
Database: Enrichr library RummaGEO DrugPerturbations 2025
Study: GSE151612
Set type: genes differentially expressed after treatment with a drug or compound
Resource: https://rummageo.com/

Up-regulated or higher (1321):
AAAS, AASS, ABCA2, ABCA3, ABCB9, ABCD2, ABHD12B, ABHD15, ABHD17C, ABL2, ABLIM2, ACAD10, ACBD6, ACD, ACER3, ACOT9, ACP2, ACSM1, ACSM3, ACSS1, ACSS2, ACVR1, ACVR2B, ADAM19, ADAM23,
ADAMTS10, ADARB1, ADARB2, ADCY10, ADCY9, ADD1, ADGRA2, ADGRE5, ADIPOR1, ADIPOR2, ADM2, ADO, ADORA1, ADRB1, AEBP1, AFF1, AGAP3, AGPAT2, AGPAT4, AHNAK, AHNAK2, AIFM3, AKAP7, AKIP1, AKR1B1,
AKT1, AKT3, ALDH1B1, ALDH2, ALDH4A1, ALKBH2, ALPK1, AMOT, AMOTL1, ANKRD13B, ANKRD13D, ANKRD29, ANKRD50, ANKRD65, ANXA2, AOC2, AP1AR, AP3D1, APBB2, APEX2, APH1A, APOBEC3B, APOBEC3C, APOBEC3G, APPL2,
ARAF, ARF1, ARFGAP3, ARFIP1, ARHGAP17, ARHGAP23, ARHGAP27, ARHGAP30, ARHGAP31, ARHGAP32, ARHGAP42, ARHGAP44, ARHGEF11, ARHGEF2, ARID4B, ARID5A, ARL2, ARL4A, ARL8A, ASB12, ASB8, ASPH, ASRGL1, ATF3, ATF6,
ATN1, ATOH8, ATP23, ATP5MC2, ATP6AP1, ATP6AP2, ATP8A2, ATP8B2, ATP8B3, ATRX, ATXN7L1, ATXN7L3, AURKAIP1, AXIN2, B2M, B3GALNT2, B4GALT2, B4GALT3, B4GALT6, BAG3, BAHCC1, BBS7, BCAR3, BCL11A, BCL11B,
BCL9L, BCORL1, BEND5, BEST3, BIVM, BLMH, BLOC1S4, BLVRA, BPGM, BTN2A1, BTN2A2, BTN3A1, BTN3A2, BTN3A3, BUB1B-PAK6, C11orf16, C11orf21, C11orf24, C11orf96, C12orf42, C12orf57, C14orf132, C15orf61, C16orf54, C1orf21,
C1R, C20orf96, C5orf15, C8orf88, CABYR, CALCOCO2, CALCRL, CALHM6, CAMK1D, CAMK2N1, CAMSAP2, CARD16, CARD6, CASK, CASP1, CASP4, CAV1, CAV2, CBR1, CBR3, CBX2, CCDC112, CCDC188, CCDC50, CCDC85C,
CCL5, CCND3, CCNJ, CCRL2, CD151, CD163L1, CD38, CD44, CD55, CD58, CD63, CD74, CD80, CD81, CD99, CD99L2, CDC14A, CDC42SE1, CDHR3, CDK18, CDK9, CDKN2D, CECR2, CELF2, CELSR2,
CEP70, CEP95, CERCAM, CETP, CFAP61, CFAP65, CFH, CGAS, CHCHD6, CHD6, CHML, CHST11, CHST12, CHST2, CIITA, CILK1, CINP, CISH, CKB, CLEC17A, CLEC1B, CLEC2D, CLIP2, CLMB, CLOCK,
CLPTM1L, CLTCL1, CLYBL, CMTM7, CMTM8, CMTR2, CNIH4, CNKSR2, CNNM4, CNOT7, CNPY2, CNTNAP1, COBLL1, COL19A1, COL6A1, COL7A1, COLGALT1, COPA, COPZ1, COQ10A, CORO6, CPED1, CPNE1, CPNE9, CPPED1,
CPVL, CPXM1, CRACD, CRACR2B, CRAT, CREB3L2, CREG1, CRTAP, CRTC2, CRYBG3, CRYL1, CSF2RB, CSGALNACT1, CSGALNACT2, CSNK1E, CSPG4, CSRNP2, CTBP1, CTBP2, CTDSP2, CTNNA1, CTSB, CTSO, CUEDC2, CUTC,
CUX2, CXCR4, CXorf38, CYB5R3, CYBB, CYP2C8, CYP2U1, CYSLTR1, CYTH1, CYTH3, DACT1, DAGLB, DCBLD2, DCP1B, DCTN6, DDX43, DEDD, DENND10, DENND2A, DGAT1, DGKD, DIRAS1, DISC1, DISP1, DISP3,
DLGAP3, DLGAP4, DLL4, DNAH10, DNAJC1, DOCK10, DOK2, DRAP1, DRC2, DST, DSTN, DSTYK, DTX1, DTX4, DUSP15, DUSP22, DUSP4, DUSP6, DVL1, DYM, DYNC1H1, DYRK4, EBF1, EDA2R, EDEM2,
EEF1A1, EEF1G, EEIG2, EFNB1, EGLN3, EHBP1L1, EHD2, EHD3, EIF3D, EIF3F, EIF4E3, EIF5A2, ELAPOR1, ELFN2, ELMO2, ELOVL3, ENAH, ENDOD1, ENPP1, ENPP2, ENTPD1, EPB41L2, EPDR1, EPHA4, EPHX1,
EPHX2, EPOP, ERGIC1, ERICH1, ERN1, ETNK2, ETS2, ETV6, EVI5, EXOC6B, EXOSC1, EXT2, EXTL3, F8, F8A1, FAABTP, FAHD2B, FAM120C, FAM151B, FAM163B, FAM171A1, FAM171A2, FAM177B, FAM234B, FAM241A,
FAM3B, FAM53A, FAM89A, FANCF, FBH1, FBRSL1, FBXO25, FCHO1, FGFRL1, FIBP, FITM2, FLNA, FLT1, FLYWCH2, FMN1, FMNL1, FMNL2, FNBP1L, FOXJ2, FOXN4, FOXO6, FOXP2, FRAT2, FREY1, FRK,
FRMPD3, FRY, FSAF1, FSD1, FSD1L, FTH1, FTSJ1, FUOM, FURIN, FUT7, FYN, FZD6, G6PC3, GAA, GAB2, GAB3, GAK, GALNT14, GAN, GAREM1, GARNL3, GAS1, GAS7, GDA, GDF11,
GDI1, GDPD1, GDPD5, GIMAP2, GIMAP8, GIT1, GIT2, GJA3, GK, GKAP1, GLI3, GLIPR1L1, GLIPR2, GLTP, GLUL, GLYATL2, GNA12, GNAZ, GNG2, GNG7, GOLGA4, GOLM1, GPAT2, GPBP1, GPC2,
GPC3, GPC6, GPHRB, GPR132, GPR153, GPR162, GPR63, GPR83, GPRIN1, GPS1, GPSM1, GPT2, GRAMD1A, GRAMD4, GRAP2, GRIPAP1, GRK5, GRN, GSTA4, GSTM2, GTF2IRD1, GXYLT2, GYPC, H3-5, HAGH,
HAX1, HBEGF, HCK, HDAC5, HDAC6, HDAC8, HDX, HEBP1, HECTD2, HEG1, HELB, HELQ, HEXIM1, HEY2, HHEX, HIF1AN, HIP1, HIP1R, HIPK2, HLA-B, HLA-DOA, HLA-DPA1, HLA-DQA1, HLA-DQB2, HLA-DRA,
HLA-DRB1, HLA-DRB3, HLA-DRB4, HLA-E, HLA-F, HLX, HOMER2, HOXA4, HOXA5, HOXB3, HOXB4, HOXB6, HOXC11, HOXC4, HOXC6, HPS4, HR, HS1BP3, HSH2D, HSP90B1, HSPB1, ID3, IER2, IER3, IER5,
IFI27L2, IFITM1, IFITM10, IFITM2, IFITM5, IFNAR1, IGF1R, IGF2R, IGFBP4, IGL, IGLL1, IGSF3, IGSF8, IKBKG, IL15RA, IL1RAP, IL21R, IL3RA, IL6ST, INF2, INPP1, INPP5A, INPP5E, INPP5F, INSC,
INSR, IQSEC1, IRF1, IRF2BP2, IRF4, IRS2, ISL2, ITGA3, ITIH3, ITM2C, ITPR1, ITPRIP, ITSN1, JAK3, JAKMIP1, JAKMIP3, JARID2, JAZF1, JUP, KCNA3, KCNH3, KCNH8, KCNN4, KCNQ1, KCNS3,
KCNT2, KCTD15, KCTD17, KCTD3, KCTD6, KDM5A, KDM5B, KDSR, KHDC1, KIAA0232, KIAA1328, KICS2, KIF13A, KIF1B, KIF20B, KIF21A, KIF3A, KIF7, KIFAP3, KIRREL1, KLF2, KLF3, KLF7, KLHL20, KLHL25,
KLHL26, KLK1, KMT5B, KREMEN1, KREMEN2, KRTAP5-11, KRTCAP2, KSR1, LAIR1, LAMA5, LAMP5, LATS2, LCN10, LCN6, LEMD3, LGALS12, LGALS8, LGALS9, LHX2, LILRA4, LIMS2, LITAF, LIX1L, LMBRD1, LMCD1,
LMO3, LPCAT1, LRFN1, LRIG1, LRIG3, LRP6, LRRC20, LRRC37A3, LRRC41, LRRC63, LRRC75B, LTO1, LY6E, LYST, LZTS1, LZTS2, MADD, MAFA, MAN1A1, MAN2B1, MAP3K12, MAP3K20, MAP3K21, MAP3K3, MAP4K2,
MAP4K5, MAP9, MAPKAPK3, MAPKBP1, MARCHF9, MARCKS, MARVELD1, MATCAP2, MCTS1, MDK, MDM4, MEF2D, MEN1, MERTK, METAP1, METTL25B, MEX3A, MIA3, MID1IP1, MLF1, MLF2, MLKL, MMGT1, MMP1, MMS19,
MOB3B, MORC4, MOXD1, MPEG1, MPP7, MPST, MPZL1, MREG, MRFAP1L1, MRPL43, MRPL55, MRPL9, MSL3, MSL3B, MSTO1, MTERF2, MTM1, MTMR9, MTO1, MVB12B, MXRA7, MYB, MYBPH, MYL4, MYO7B,
NAB2, NACA, NAV1, NAXE, NBPF10, NBPF11, NBPF12, NBPF15, NBPF19, NBPF20, NBPF4, NCAPG, NCK2, NDRG1, NDUFV3, NECAB1, NECTIN1, NENF, NEURL1B, NFIL3, NFKB2, NFKBIA, NFS1, NGLY1, NHERF1,
NHERF2, NIBAN3, NICOL1, NINJ1, NKAP, NKIRAS1, NKX3-2, NLGN3, NLRC5, NLRP3, NLRX1, NMT2, NOD2, NODAL, NOL4, NOL4L, NOP53, NOTCH2NLC, NPL, NPPC, NR4A1, NRIP1, NRROS, NRXN2, NSUN7,
NT5DC1, NT5E, NTPCR, NUB1, NUCB2, NUDT16, NUP62CL, OAF, OBSCN, OCA2, OCRL, ODAD2, ODR4, OFD1, OGFRL1, OPN3, OPRL1, OPTN, OS9, OSBPL1A, OSER1, OSR2, OTUD1, OTUD5, OVCH2,
P2RY10, PAAF1, PACC1, PACSIN3, PAN3, PARP15, PATE4, PAXBP1, PCBP2, PCCA, PCDH9, PCLO, PCTP, PDE4A, PDGFRB, PDK2, PDLIM1, PDZD11, PDZK1, PECR, PELI2, PELI3, PEMT, PERP, PEX5,
PGBD1, PGM2L1, PHACTR1, PHB2, PHC2, PHETA1, PHF21B, PHKA1, PHYH, PI4K2A, PIGC, PIGU, PIGY, PIK3R5, PIM2, PIN4, PIP4P2, PIP5K1B, PITPNC1, PITPNM1, PJA1, PKN1, PLAAT4, PLAUR, PLCXD2,
PLD4, PLEKHA4, PLEKHA5, PLEKHH3, PLPP1, PLRG1, PLXNA3, PLXNB1, PLXNB2, PMEPA1, PNKD, PNPLA2, POGLUT2, POLR3D, POMZP3, PORCN, POU3F2, PPFIBP2, PPM1D, PPM1E, PPM1H, PPM1L, PPP1R16A, PPP1R1B, PPP1R26,
PPP1R9A, PPP1R9B, PPP2R5C, PRCC, PRDM1, PRDX5, PREX1, PRKAG1, PRKAR2B, PRKCB, PRKCE, PRKD2, PRKG2, PRKRA, PRKX, PRL, PROC, PROSER2, PRPF18, PRR13, PRR23A, PRR5, PRRT3, PRXL2B, PSMD10,
PSMD4, PTDSS2, PTEN, PTGR3, PTMS, PTPDC1, PTPN3, PTPN4, PTPN6, PTPRG, PTPRS, PTPRU, PURA, PWWP2B, PXYLP1, PYGL, PYHIN1, PYURF, QSOX1, R3HCC1, RAB11FIP3, RAB20, RAB21, RAB28, RAB29,
RAB3IP, RAB40B, RAB6B, RAB9A, RADX, RAG1, RAG2, RALGDS, RALGPS1, RAMP1, RAPGEF2, RAPGEF5, RARA, RARB, RARRES2, RASSF6, RASSF8, RAVER2, RB1, RBM41, RBM47, RBP5, RC3H1, RCAN1, RCN1,
RCSD1, RECK, RELA, REPIN1, REPS2, RFFL, RFX2, RGMB, RGPD6, RGS10, RGS19, RHBDF2, RHOBTB1, RHOBTB3, RIMS2, RIMS3, RIN3, RNASE12, RNASE6, RNASEH2A, RNASEH2B, RND1, RNF122, RNF125, RNF175,
RNF24, RNF41, RNPEP, ROBO2, ROBO3, RORA, RPGR, RPL12, RPL9, RPRML, RPS26, RPS4X, RPS6KA2, RPS6KL1, RPSA2, RRAS, RRP8, RSAD1, RTKN, RTL5, RTL8A, RTL8C, RUBCNL, RUSC1, RXRA,
RYK, S100A10, S100A6, S1PR1, S1PR4, SARDH, SARM1, SASH3, SBF2, SCAMP3, SCARB2, SCD5, SCN3A, SCPEP1, SEC16B, SELENON, SEMA3G, SEMA4D, SEMA4F, SEMA5B, SEMA6C, SEPTIN6, SERPINB10, SERPINE2, SERPINH1,
SESN3, SETD3, SEZ6L2, SF3B4, SFMBT2, SGSH, SH2B3, SH2D3C, SH2D4B, SH3BP5L, SH3RF1, SHANK1, SHANK3, SHISA4, SHROOM3, SINHCAF, SIPA1L2, SKAP1, SLC10A5, SLC12A7, SLC16A10, SLC16A9, SLC17A5, SLC18B1, SLC22A15,
SLC25A19, SLC25A24, SLC25A29, SLC25A39, SLC25A53, SLC25A6, SLC2A13, SLC2A3, SLC30A4, SLC39A5, SLC41A1, SLC41A2, SLC48A1, SLC4A8, SLC6A8, SLC8A1, SLC9A7, SLC9A9, SLCO4C1, SLFN11, SMAD7, SMAP1, SMARCD2, SMCO2, SMIM14,
SMIM29, SMIM41, SMOX, SNAP47, SNAPIN, SNN, SNPH, SNTA1, SNX21, SNX3, SNX7, SNX9, SOCS2, SOCS5, SORT1, SOX2, SOX4, SPATA20, SPATA45, SPATA6, SPIRE1, SPRY4, SPTA1, SPTBN1, SRGN,
SRSF8, SSBP2, SSR2, STAT3, STAT5A, STAT5B, STAT6, STING1, STK24, STK33, STX18, STX3, STX6, SUB1, SUFU, SUN2, SUPT20H, SUPT3H, SWT1, SYNE3, SYT12, SYT3, SYTL2, TAF3, TAMALIN,
TAPT1, TARBP1, TARS3, TASL, TBC1D10C, TBC1D12, TBC1D16, TBC1D25, TBC1D7, TBC1D9, TBX3, TBXAS1, TCAF1, TCAP, TCEA2, TCEAL1, TCEAL4, TCF7L2, TCL1A, TCL1B, TCTN3, TDG, TDRD15, TECPR2, TELO2,
TENT4A, TEP1, TEX19, TEX2, TEX22, TFCP2, TFEC, TGFBR2, TGIF1, THNSL1, THRA, TIAM1, TIFA, TIMP1, TKTL1, TLE1, TLE2, TLE4, TLE6, TLR7, TMCC2, TMEM117, TMEM170B, TMEM178B, TMEM183A,
TMEM184B, TMEM185A, TMEM231, TMEM25, TMEM263, TMEM273, TMEM43, TMEM54, TMPRSS11D, TMPRSS6, TMT1B, TNFAIP1, TNFAIP3, TNFRSF10B, TNFRSF19, TNFRSF1B, TNFRSF21, TNFRSF8, TNFSF10, TNRC6C, TOP1MT, TOP2B, TOX2, TP53I11, TP53I13,
TPGS1, TRAF6, TRAPPC9, TRERF1, TRIM11, TRIM13, TRIM3, TRIM35, TRIM36, TRIM44, TRIM45, TRIO, TRIQK, TRMT44, TRPC1, TRPC4AP, TRPM4, TSEN15, TSHR, TSHZ1, TSPAN5, TSPAN7, TSPO, TTC13, TTC17,
TTC38, TTC39C, TTC7B, TTI2, TTLL6, TTLL7, TTYH3, TUBB6, TUT1, TYW1B, UBA7, UBE2E1, UBE2E2, UBE2Q1, UBL3, UEVLD, UGT8, ULK1, UNC119, UNC13C, UNC13D, UPF3B, USP25, USP38, USP42,
USP44, UST, UTRN, UVRAG, UXS1, VAMP3, VANGL1, VAT1, VDAC1, VIM, VPREB1, VPS25, VPS26B, VPS37B, VPS72, VPS9D1, VTCN1, VWA5A, VWC2, WASF1, WDR13, WDR49, WDR54, WFDC3, WFS1,
XBP1, XPNPEP2, XYLT2, YBX3, YES1, YY2, ZBTB18, ZBTB33, ZBTB8A, ZC3H10, ZC3H12B, ZC4H2, ZCCHC18, ZCCHC24, ZCRB1, ZDHHC1, ZDHHC11, ZDHHC11B, ZDHHC8, ZEB2, ZFP28, ZFP37, ZFP92, ZFTA, ZIC5,
ZKSCAN2, ZNF121, ZNF195, ZNF22, ZNF221, ZNF223, ZNF235, ZNF281, ZNF30, ZNF311, ZNF316, ZNF320, ZNF335, ZNF347, ZNF358, ZNF365, ZNF385A, ZNF385B, ZNF438, ZNF470, ZNF521, ZNF555, ZNF556, ZNF57, ZNF596,
ZNF618, ZNF665, ZNF669, ZNF672, ZNF687, ZNF692, ZNF704, ZNF71, ZNF74, ZNF75D, ZNF77, ZNF81, ZNF821, ZNF839, ZNF853, ZNFX1, ZSCAN20, ZSCAN21, ZSCAN9, ZSWIM4, ZSWIM6

Down-regulated or lower (1161):
ABCB6 ABCC5 ABHD14A ABHD3 ABI1 ABI3 ABR ABRACL ACAD9 ACADM ACCS ACO2 ACOT1 ACOT2 ACP3 ACP5 ACSF3 ACTR3 ACTRT3 ADORA2A AFAP1 AFMID AGR2 AHR AICDA
AK1 AK5 AKAIN1 AKAP13 AKT1S1 ALDH1A3 ALDH5A1 ALG12 ALG9 ALKBH5 ALLC ALOX5 ALS2 AMFR AMIGO2 ANAPC13 ANAPC5 ANGPTL1 ANK3 ANKDD1A ANKFY1 ANKRD44 ANXA6 AP5M1 APOL2
APOL5 APP APTX ARAP2 ARF4 ARGLU1 ARHGAP22 ARHGAP24 ARHGAP25 ARHGEF1 ARHGEF3 ARHGEF33 ARHGEF39 ARHGEF7 ARL11 ARL15 ARL2BP ARMCX2 ARMCX5 ARMCX5-GPRASP2 ARPC1A ARPC2 ARSL ASB2 ASCC1
ASDURF ATF7IP2 ATG3 ATG7 ATP2B1 ATP2C1 ATP5IF1 ATP5PB ATP6V1A ATP6V1C1 ATP6V1H ATXN10 AXDND1 BABAM1 BACE2 BANK1 BASP1 BCAR1 BCAS1 BCAS3 BCKDHA BCL2L13 BCL6 BEND4 BET1
BFSP2 BICDL1 BMERB1 BNIP3 BOLA3 BORCS8-MEF2B BRSK1 BTNL9 C10orf143 C17orf100 C17orf75 C19orf18 C2orf69 C4orf54 C5orf63 C6orf89 C8orf44-SGK3 CA8 CA9 CAAP1 CAB39L CADM1 CALHM5 CAMK4 CAMTA2
CAP1 CAPZB CARD10 CARD8 CASP8 CCDC120 CCDC171 CCDC27 CCDC39 CCDC6 CCDC88A CCDC88B CCDC88C CCL24 CCL28 CCL3L1 CCL4L2 CCM2 CCNC CCNG2 CCNL1 CCNL2 CD180 CD22 CD247
CD27 CD37 CD52 CD82 CD86 CD9 CD96 CDC16 CDC42EP3 CDC42SE2 CDK14 CDKN2A CDV3 CDYL2 CEBPD CEBPZOS CELSR1 CEPT1 CES2 CES4A CFAP418 CFAP47 CFLAR CGREF1 CHAMP1
CHCHD10 CHCHD7 CHD3 CHD7 CHD9 CHI3L2 CHLSN CHPT1 CIAO2A CKLF CLIC4 CLK3 CLN5 COA1 COL4A3 COL4A4 COL5A1 COLEC11 COMMD4 COMMD8 COPS2 COQ10B COQ9 CORIN CORO1B
COTL1 COX16 COX5A COXFA4L2 CPEB4 CPNE3 CPNE5 CRACDL CRELD2 CRHBP CRIP3 CRK CRMP1 CRTAM CRYAB CRYGN CSK CSNK1A1 CSRNP3 CSRP1 CSTB CTDNEP1 CTNS CTSH CUX1
CXADR CYB561A3 CYB5A CYB5D1 CYP21A2 CYP39A1 CYRIA CYSTM1 CYTIP DAAM1 DAB2IP DAPK2 DAXX DCAKD DCBLD1 DCLRE1A DCUN1D1 DDX3Y DEF8 DENND2D DERL1 DERL2 DFFB DGKH DGLUCY
DHRS1 DHRS4L2 DIP2C DNAJA4 DNAJB2 DNAJB6 DNAJC10 DNAJC15 DNAJC19 DNASE2 DPH1 DPH6 DRAM2 DRC4 DRC9 DTHD1 DTNBP1 DTX3 DUS2 DUSP5 DVL2 DYNC1I1 DYNC1LI2 DYNLT1 ECE1
EDC3 EDDM3B EEPD1 EIF1AY EIF2A EIF2B1 EIF4A2 EIF5AL1 EIF5B ELOF1 ELOVL4 ELOVL5 EMC6 EML6 ENC1 ENO4 EOGT EPCAM EPS8L1 EPS8L2 ERBB4 ERC2 ERG28 ERMN ERP44
ESR2 ESRP2 ETFA ETFB EVI2A EVI2B EXO5 EXOC1 EYA3 F13A1 F8A2 F8A3 FABP6 FAM114A1 FAM117A FAM117B FAM167B FAM184A FAM194C FAM219B FAM221A FAM81A FAM91A1 FASTKD2 FBLN5
FBXL17 FBXO11 FBXO22 FBXO46 FCGR2B FCRL3 FCRLB FDFT1 FDX1 FIS1 FKBP15 FNBP1 FOLR2 FOXD1 FOXN3 FRG2 FRMD3 FRMD5 FUT8 FUZ FXR2 FYTTD1 FZD8 GAD1 GADD45A
GALNT11 GALNT12 GALNT15 GALNT18 GAPT GASK1B GATB GCHFR GCNT2 GFM2 GFOD2 GGA2 GIN1 GINM1 GLIPR1 GMFB GNAS GNB5 GNG11 GNPDA1 GOLGA8A GON7 GOT2 GPC4 GPCPD1
GPLD1 GPNMB GPR137B GPR183 GPRASP1 GPRIN3 GRAMD2B GRAP GRAPL GRID2 GSE1 GSKIP GSPT2 GSTK1 GSTZ1 GTF2IRD2B GTPBP10 GYG1 H1-0 H3C7 H4C15 HAAO HACD4 HCLS1 HDAC1
HENMT1 HERC4 HIGD1A HIGD2A HIVEP2 HMCES HMG20A HMGN3 HMOX1 HSBP1 HSBP1L1 HSPA12A HYCC2 HYPK IDH1 IDH3B IFI27L1 IFI30 IFT25 IFT74 IGF2BP1 IGLL5 IL12RB1 IL2RA IL40
IL4R ILDR1 IMP4 IMPACT INCA1 INPP5B IP6K2 IRAK2 IRF8 IRX5 ISG20 ISY1-RAB43 ITGA6 ITGAL ITGAV ITGB7 ITGB8 ITK ITPKB ITSN2 IZUMO4 JCHAIN JDP2 KANK1 KAT2B
KATNB1 KBTBD7 KCNAB2 KCNG3 KCNJ16 KCNK12 KCNMB3 KCNN3 KCTD16 KDF1 KDM4B KDM5D KIAA0753 KIF26B KLHL18 KLHL5 KLHL6 KRTAP11-1 KRTCAP3 LACC1 LACTB2 LAPTM5 LARGE2 LCK LCT
LEF1 LEKR1 LIPG LNPEP LOC102724560 LOC112694756 LONRF3 LPIN3 LRCH3 LRRC32 LRRC57 LRRC8D LRRN3 LSM4 LSM5 LSP1 LSR LTBP1 LY86 LYN LYPD6B LYRM2 LYRM7 LYSMD2 MAB21L1
MACC1 MAGEA3 MAIP1 MAP10 MAP1LC3A MAP2K1 MAP3K7CL MAP3K8 MAP4K1 MAP4K3 MAP4K4 MAPDA MAPK11 MARCHF8 MARVELD2 MBD4 MCEE MCFD2 MDH1 MED31 MEF2A MEF2B MEF2C MEIS2 METRNL
METTL3 MFAP1 MFAP5 MFF MFHAS1 MFN1 MFSD1 MFSD6 MGAT5 MGMT MICOS10 MICOS10-NBL1 MICU2 MICU3 MIMS1 MINDY3 MINK1 MLC1 MLLT3 MMRN1 MMUT MNMIP1 MNS1 MNT MOB1B
MOB3A MOB4 MOGAT3 MPG MPP2 MPPE1 MROH1 MRPL13 MRPL35 MRPL40 MRPL45 MRPL47 MRPL50 MRPS18B MRPS22 MRPS31 MRPS35 MRPS9 MRRF MSS51 MST1R MTA3 MTERF1 MTF2 MTURN
MTX3 MVD MYBL1 MYCBP MYCBP2 MYL12BP2 MYO1E MYO1G MYO3B MYO5C MYO9B MYORG MYPOP MZF1 NAB1 NABP1 NAP1L5 NAPB NAPG NAPRT NBPF3 NCALD NCBP2 NCF1 NCK1
NCKAP1 NCOA1 NCOA3 NCOR2 NCR3LG1 NCS1 NDUFA10 NDUFA13 NDUFA5 NDUFAF6 NDUFAF7 NDUFB1 NDUFB3 NDUFB5 NDUFS1 NELL2 NFATC1 NGRN NIF3L1 NINJ2 NIPSNAP3A NIT2 NKAPD1 NLK NLRP1
NLRP7 NMNAT1 NMRAL1 NOL7 NOL9 NPIPB15 NPIPB5 NPRL2 NQO2 NR2C1 NR3C1 NR3C2 NRG3 NRP2 NSA2 NSG1 NSMCE2 NT5C3A NUGGC NUP88 OARD1 OAS3 OGDHL OLFML2A OR13A1
OR2J2 ORMDL1 OSBPL10 OSBPL3 OSTF1 OVOL2 P2RY8 P4HA2 P4HTM PACS1 PAFAH1B1 PALD1 PALM2AKAP2 PARD6G PARN PARP3 PARP8 PAWR PCBP1 PCDHGA10 PCDHGA12 PCDHGA4 PCDHGB1 PCDHGB5 PCDHGC3
PCDHGC5 PCED1A PCED1B PCMT1 PCP4L1 PCSK1N PDCD10 PDCD4 PDE6B PDE7A PDGFD PDPK1 PDZD2 PDZRN3 PEF1 PELP1 PEX3 PFDN6 PFKFB3 PFN1 PHAF1 PHF23 PHTF1 PHYHD1 PICK1
PIGB PIGL PIK3C2A PIK3CG PISD PKHD1L1 PKIA PKMYT1 PLCG2 PLEK PLEKHF2 PLIN2 PLOD1 PLSCR1 PMPCA PMPCB PMS1 PNPLA4 PNPLA8 POF1B POLR1A POLR2C POLR2K POU2AF1 POU2AF3
PPCDC PPIP5K1 PPP1R16B PPP1R36 PPP1R3B PPP1R3E PPP1R9B PPP2R3B PPP3CB PPP3CC PRDM10 PRDM15 PRDM2 PRELID3A PRKACB PRKAR2A PRKCA PRKCZ PRR33 PSMB2 PSMB6 PSMB8 PSMC2 PSMD6 PSMD9
PSME3IP1 PSMG4 PSPH PTAFR PTCD3 PTK2 PTPN13 PTPN18 PTPN22 PTPRB PTS PWWP3A PXK PXMP4 PYGO1 QPCT QPRT QRSL1 QSOX2 QTMAN R3HDM4 RAB11FIP1 RAB11FIP4 RAB18 RAB25
RAB27A RAB2A RAB33A RAB39A RAB6C RAB7A RAB8B RAC2 RALGPS2 RAP1A RAP2B RAPH1 RARS2 RASA4 RASGRP3 RB1CC1 RBFOX2 RBM11 RBM19 RBM26 RBM48 RBM5 RBMS3 RCAN2 REL
RELL2 RERE RFESD RFTN1 RGCC RGPD1 RGPD2 RGS18 RGS20 RGS3 RHOQ RIBC2 RIC8B RIMS4 RINL RIPK1 RLN1 RMND1 RMND5B RNF135 RNF14 RNF149 RNF167 RNF38 RNF7
RNLS RNMT RNPC3 RPAIN RPGRIP1L RPIA RPP25 RPS27L RPS4Y1 RPTOR RRAS2 RRM2B RRP36 RSPRY1 RSU1 RTN4 RUBCN RUNX3 S100Z SACK1G SACK1H SAMD7 SATB2 SCAMP2 SCAMP5
SCEL SCNN1B SCRN1 SDHAF3 SDHD SDK1 SDR42E1 SEC62 SEL1L3 SELENOT SELENOW SEMA4A SENP2 SENP3 SEPTIN1 SERF2 SERINC1 SERINC5 SERP1 SERPINB9 SERPINF1 SERPINI1 SERTAD2 SETDB2 SFI1
SFTPA2 SGSM2 SGSM3 SH2D3A SHLD1 SHTN1 SIAH2 SIGMAR1 SLC16A4 SLC16A6 SLC22A17 SLC23A1 SLC25A11 SLC25A17 SLC25A27 SLC25A33 SLC25A35 SLC25A46 SLC29A2 SLC29A4 SLC2A1 SLC2A5 SLC30A9 SLC35B3 SLC35F1
SLC43A1 SLC43A2 SLC9A1 SLCO3A1 SLIT3 SLTM SMAD1 SMAD3 SMARCB1 SMYD4 SNAPC5 SNCB SND1 SNRNP35 SNX10 SNX17 SNX2 SNX29 SOAT2 SOBP SORBS2 SORL1 SP100 SP140L SPAG16
SPAG7 SPATA12 SPG21 SPIN3 SPINK13 SPINT1 SPINT2 SPMIP7 SPO11 SPOCK1 SPOCK2 SPOCK3 SPPL3 SPRED2 SPSB1 SREK1 SRSF11 SRSF5 SRXN1 ST3GAL3 ST6GAL1 STAP1 STARD4 STAT1 STK10
STK17A STK17B STK40 STMN3 STOM STX12 SUMO1 SUSD6 SVIP SWAP70 SYMPK SYNE1 SYNE2 SYNJ2BP SYPL1 TAC4 TAF7 TAMM41 TANK TAS1R1 TBC1D10A TBC1D2B TBC1D3D TBL1XR1 TBL1Y
TC2N TCAF2 TCEAL8 TCF7L2 TCTN1 TCTN2 TEAD4 TECR TENT5C TFPI2 TFR2 TGFBR1 THADA THEM4 TIMM22 TIMM8B TIPARP TLE3 TLR1 TLR10 TLR6 TM9SF2 TMED8 TMEM102 TMEM107
TMEM108 TMEM11 TMEM145 TMEM14A TMEM14B TMEM14C TMEM156 TMEM174 TMEM230 TMEM255B TMEM272 TMEM38B TMEM44 TMEM64 TMEM68 TMF1 TMOD2 TMSB4Y TMT1A TNFAIP8 TNFRSF10D TNIP1 TNKS TNNI2 TNS1
TNS3 TOMM40L TOMM5 TOMM6 TOX TOX4 TP53 TPD52 TPM2 TRAF3IP2 TRAF5 TRAK2 TRANK1 TRIB2 TRIM41 TRIM61 TRIOBP TRO TRPV3 TSLIG1 TSPAN13 TSPAN18 TSPYL5 TTC14 TTC9
TTLL8 TUBA4B TUBB2A TUFT1 TULP4 TXNDC17 TYW2 TYW5 TZMP1 U2AF1L4 UBA3 UBA5 UBAC2 UBE2H UBE2J1 UBE2M UBL7 UBXN11 UCHL1 UCHL3 UIMC1 ULK3 UPF3A UQCR10 UROD
USB1 USF2 USP2 USP40 USP9Y UTY VAMP1 VAMP2 VAPA VAPB VGLL4 VHL VILL VMA22 VNN2 VPS26A VPS35L VPS53 VPS8 WAPL WDR35 WDR59 WFDC12 WIPF1 WIPI1
WNK2 WNT5A WWC1 XKR6 XRCC4 YIPF5 YOD1 ZBTB4 ZC2HC1C ZC3H12D ZC3H15 ZCCHC14 ZCCHC17 ZDHHC6 ZEB1 ZFAND4 ZFAND6 ZFY ZNF10 ZNF106 ZNF141 ZNF165 ZNF239 ZNF283 ZNF287
ZNF302 ZNF329 ZNF382 ZNF395 ZNF423 ZNF428 ZNF43 ZNF433 ZNF442 ZNF483 ZNF485 ZNF529 ZNF544 ZNF564 ZNF585B ZNF595 ZNF606 ZNF613 ZNF671 ZNF681 ZNF726 ZNF732 ZNF76 ZNF763 ZNF789
ZNF80 ZNF804A ZNF814 ZNF827 ZNF83 ZNF844 ZNF860 ZNF875 ZNF90 ZRANB2 ZSCAN18
